Organism: Homo sapiens
Source: Harmonizome dataset CMAP Signatures of Differentially Expressed Genes for Small Molecules
Set type: small molecule perturbation
Association: gene-small molecule associations by differential expression of gene following small molecule perturbation
Measurement: gene expression by microarray

Increased expression (100):
- ADCY6 (adenylate cyclase 6)
- ALDH3B1 (aldehyde dehydrogenase 3 family member B1)
- ANP32A (acidic nuclear phosphoprotein 32 family member A)
- AP1S1 (adaptor related protein complex 1 subunit sigma 1)
- AP2B1 (adaptor related protein complex 2 subunit beta 1)
- AP4S1 (adaptor related protein complex 4 subunit sigma 1)
- APP (amyloid beta precursor protein)
- ARHGAP10 (Rho GTPase activating protein 10)
- ARPP19 (cAMP regulated phosphoprotein 19)
- ASB13 (ankyrin repeat and SOCS box containing 13)
- AVL9 (AVL9 cell migration associated)
- BAX (BCL2 associated X, apoptosis regulator)
- BBS7 (Bardet-Biedl syndrome 7)
- BNIP1 (BCL2 interacting protein 1)
- C1S (complement C1s)
- CAMSAP1 (calmodulin regulated spectrin associated protein 1)
- CCDC85C (coiled-coil domain containing 85C)
- CDADC1 (cytidine and dCMP deaminase domain containing 1)
- CDC42 (cell division cycle 42)
- CEP112 (centrosomal protein 112)
- CLUHP3 (CLUH pseudogene 3)
- CNPPD1 (cyclin Pas1/PHO80 domain containing 1)
- COQ7 (coenzyme Q7, hydroxylase)
- CSPP1 (centrosome and spindle pole associated protein 1)
- CSTF2T (cleavage stimulation factor subunit 2 tau variant)
- CTSZ (cathepsin Z)
- CWF19L1 (CWF19 like cell cycle control factor 1)
- DHX9 (DExH-box helicase 9)
- DNAJA2 (DnaJ heat shock protein family (Hsp40) member A2)
- DNAJC8 (DnaJ heat shock protein family (Hsp40) member C8)
- EMSY (EMSY transcriptional repressor, BRCA2 interacting)
- EPHB2 (EPH receptor B2)
- ERLIN1 (ER lipid raft associated 1)
- ERMAP (erythroblast membrane associated protein (Scianna blood group))
- F3 (coagulation factor III, tissue factor)
- FGF5 (fibroblast growth factor 5)
- FMR1 (fragile X messenger ribonucleoprotein 1)
- FZD7 (frizzled class receptor 7)
- GABPA (GA binding protein transcription factor subunit alpha)
- GADD45B (growth arrest and DNA damage inducible beta)
- GIT2 (GIT ArfGAP 2)
- GLS (glutaminase)
- H1-0 (H1.0 linker histone)
- HADHA (hydroxyacyl-CoA dehydrogenase trifunctional multienzyme complex subunit alpha)
- HIRA (histone cell cycle regulator)
- HSF2 (heat shock transcription factor 2)
- HSP90B1 (heat shock protein 90 beta family member 1)
- IFI44 (interferon induced protein 44)
- IKZF5 (IKAROS family zinc finger 5)
- IL1RAP (interleukin 1 receptor accessory protein)
- INPP4A (inositol polyphosphate-4-phosphatase type I A)
- ITM2B (integral membrane protein 2B)
- KMT5A (lysine methyltransferase 5A)
- LDB1 (LIM domain binding 1)
- LMNB1 (lamin B1)
- LOC644450
- MAPK7 (mitogen-activated protein kinase 7)
- MET (MET proto-oncogene, receptor tyrosine kinase)
- METTL16 (methyltransferase 16, RNA N6-adenosine)
- NEK2 (NIMA related kinase 2)
- NF1 (neurofibromin 1)
- NNT (nicotinamide nucleotide transhydrogenase)
- NPAS2 (neuronal PAS domain protein 2)
- NPM3 (nucleophosmin/nucleoplasmin 3)
- NRP1 (neuropilin 1)
- NUDT13 (nudix hydrolase 13)
- PARP3 (poly(ADP-ribose) polymerase family member 3)
- PATZ1 (POZ/BTB and AT hook containing zinc finger 1)
- PBX2 (PBX homeobox 2)
- PEX26 (peroxisomal biogenesis factor 26)
- PEX7 (peroxisomal biogenesis factor 7)
- PHTF2 (putative homeodomain transcription factor 2)
- PIP5K1A (phosphatidylinositol-4-phosphate 5-kinase type 1 alpha)
- PLD3 (phospholipase D family member 3)
- POLR3C (RNA polymerase III subunit C)
- PPP3R1 (protein phosphatase 3 regulatory subunit B, alpha)
- PRKAA1 (protein kinase AMP-activated catalytic subunit alpha 1)
- RAB11FIP1 (RAB11 family interacting protein 1)
- RAB23 (RAB23, member RAS oncogene family)
- RAB28 (RAB28, member RAS oncogene family)
- RABEP1 (rabaptin, RAB GTPase binding effector protein 1)
- RAD23B (RAD23 nucleotide excision repair protein B)
- RPS6KB1 (ribosomal protein S6 kinase B1)
- RUNX1-IT1 (RUNX1 intronic transcript 1)
- SCAMP1 (secretory carrier membrane protein 1)
- SERPINB3 (serpin family B member 3)
- SERPINB8 (serpin family B member 8)
- SKIC3 (SKI3 subunit of superkiller complex)
- SLC1A4 (solute carrier family 1 member 4)
- SLC26A6 (solute carrier family 26 member 6)
- SLC38A7 (solute carrier family 38 member 7)
- SPATA2L (spermatogenesis associated 2 like)
- SPTSSA (serine palmitoyltransferase small subunit A)
- STK16 (serine/threonine kinase 16)
- TAF15 (TATA-box binding protein associated factor 15)
- TDRD3 (tudor domain containing 3)
- TFAP2C (transcription factor AP-2 gamma)
- TMED2 (transmembrane p24 trafficking protein 2)
- TNKS2 (tankyrase 2)
- TRMT2A (tRNA methyltransferase 2A)

Decreased expression (99):
ZNF264, FBXO2, ZNF273, XRCC2, TMEM51, GPRASP3, MYLK, MRPS34, ENTPD3, CCNA1, BAK1, CEP170B, DHX38, SLC12A8, CNKSR1, ERN2, SULT1A2, PTTG3P, TRMT2B, TAB1, PSKH1, NINJ1, ALPK1, KRT4, LRRC37A3,
MAPK3, TMEM132A, IPPK, ZNF230, MUC3B, SESN1, MUTYH, AXIN1, CCRL2, SNPH, FOXM1, ZNF611, STEEP1, NABP2, KBTBD4, XPC, RGL1, TOMM40, GINS4, GPATCH3, FCHO1, UBQLN4, DCAF16, MAST3, SMA4,
CDK5RAP2, SNORA21, CRADD, BGLAP, PARD6A, TM7SF2, CLSPN, ANKRD36, MFSD11, PRRG4, CHAC1, OSBP2, FBXO46, ITPKB, XPNPEP3, STAG3L1, VASH2, ZNF282, MXRA8, RNF31, AUH, POU2F1, BCORL1, OAS3, PROSER1,
SUZ12P1, GAB2, KIAA0930, EPHA4, SPOUT1, PHACTR4, GUSBP3, TNS2, KLHL12, BNC2, ATP8B1, NAGPA, F8, SLC35C1, NAG18, ZNF652, SLC17A5, CCDC106, NDUFAF7, EEIG1, TOR4A, TPCN1, ZNF263, USB1

Gene set: clorsulon-7264
